Perturbed factor: ZNF574 (DataSet_04_025)
Species: Homo sapiens
Database: KnockTF
Method: differential expression after knockdown or knockout of a transcription factor or cofactor; direction is not given

Most changed genes, in the source's order (500):
ALB, SERPINA1, CELP, IGFBP1, ANKRD6, AKNAD1, FGA, CCDC110, IGF2, APOA1, CCDC149, CADPS2, ASZ1, ATP8A1, SLC17A9, ITGAL, FGD5, ZFP28, SLC6A2, COX7B2, MCTP1, ALG1L1P, PARP8, TMPRSS11B, FBLN2,
MYH7B, XKR9, GPNMB, LAMC3, MATN2, TMEM132B, MFAP4, COL4A3, ZNF483, KCNE1, UNC5C, TRIML2, GBP4, DPYD, GFI1, TMEM105, CYP1A1, ZNF763, CALCRL, WWC1, MAGEB4, BDH1, TMEM184A, GIMAP8, CYS1,
TMC4, ANO2, TCL1A, SLC5A12, GEM, LYNX1, DPPA4, MNDA, FREM1, ANKDD1A, NUDT11, HAVCR1, TRPC3, TM4SF1, SLC25A48, SULT1C4, SLC9A7, IGSF9B, PADI1, SLC7A3, PSORS1C1, OR2AG1, B4GALT6, IFT46, CYP17A1,
ART1, CXorf49B, HES2, PDGFRB, NXF4, PDE4D, MTNR1A, APOA2, ULK2, CHRNE, ABCA6, RIMBP3B, RASGRF1, DLGAP3, ALOX15, CMKLR1, NEU4, MLC1, VNN2, MASP2, KCNH3, MX1, ZNF620, NIBAN3, VPREB3,
MYBPC2, MACROH2A2, EFS, JAG1, HSPA12B, RAB33A, SYPL2, EVPL, SLFN12, PLAC8L1, ATL1, KCP, CIMIP2A, CD300C, FADS6, KRT2, BOLL, RBMS1, AQP7, TBC1D16, SYNGR4, POLR2J2, ZNF619, TTC23L, PSD2,
PTPN14, TDRD9, CX3CR1, SBSN, ANTXRL, ZNF540, RASAL3, SLC6A4, PLCD4, SLC67A1-AS, PEG10, ZNF516, PDE5A, GPX3, KRT15, SIGLEC10, ARHGEF37, MYBPHL, CSGALNACT1, PTGES, PRAM1, HAVCR2, GGT5, CDH1, LIM2,
TNS4, N4BP2L1, SPHK2, CNFN, KLK4, PRR9, PSD, NEK11, OR1F1, GNA15, RASD2, GHR, EPO, ERN2, RAX, GOLM1, DUOXA2, ROPN1L, SPOCK1, FARP1, DISP1, TIAM1, FGF18, FNDC5, CAMK2N2,
MAGEB18, ZSCAN4, ADIPOQ, PCBP3, DNAJB13, FAM180A, ABCA4, STRC, ELF3, SLC2A10, TPD52, GZMB, SLC22A1, FER1L4, TSPAN15, BOLA1, ABCC13, CPNE5, JAML, IZUMO2, SCARNA13, EPX, TRAF3IP3, PGC, SYCP3,
C2orf15, LIPA, COL16A1, ETNK2, CHST13, UGT1A10, RUNX1T1, KRT13, MLLT3, SOX13, A2M, CES3, DPEP1, NOTCH3, RUNDC3A, BICDL1, MEIG1, MB, KLRK1, GNAT2, ZNF629, IRAG1, PRKCG, DSC3, BMP6,
RIC3, RBMS2, HRG, CABLES1, APP, VSNL1, C10orf105, PRSS1, PNPLA3, MEST, CYP19A1, PKDCC, MPO, HGD, MATN4, NRN1, SPTBN5, F2RL2, RGPD8, LOC100128398, HAPLN4, CATSPER4, SCAMP5, MDP1, FBXO32,
ZNF415, PGBD1, EPB41L4A, ZNF578, ZNF497, CPXM1, LAMC1, GNG7, PAG1, TEKT5, PPP4R4, EPS8, PTPRM, VRTN, MYO5A, SERPINB5, MRPL30, MEI1, AKT3, ABHD1, WDR54, TMEM132A, CHN1, HPCA, FGG,
IYD, ANKRD44, SLC5A5, IL5, HOXC11, ARHGAP40, SMO, CDH15, GUCY2D, CAPN11, CCNB3, RSPH10B, IGFN1, WDR72, KIF5C, COL8A2, BEND2, DNAH2, C1orf220, CIMIP2B, IRGM, SLEAR, CTSO, PRTN3, MMP1,
RASSF8, LY6G6C, RPL10, ZNF382, SYCN, NGEF, EPSTI1, FCER2, OR1L8, BACE2, GPX1, PAEP, NKAIN1, TGFB2, FSIP1, TMEM221, COX6B2, CA9, POPDC2, RAB34, GABBR2, CD209, BMP2, MYRIP, C9orf153,
RASL10A, MBNL3, CLUL1, PTCRA, TNFSF14, DCN, MT1G, GLDC, EML5, CHRNA10, GZMH, LPAL2, CD164L2, SUSD2, LAMA4, APC2, RASGEF1B, SLC6A1, CES4A, ATP8B5P, ZNF793, LRRC10B, ACCSL, LOC100294362, TMSB15A,
CXCL1, ABCC9, HLF, APOC4, EIF5AL1, PRSS2, SHD, NCCRP1, CMTM7, CYP11A1, ADRA1D, ZNF568, SSX4, PHKG1, COL23A1, CAMK2A, SULT2A1, DNAI7, JAZF1, NPY1R, GPR4, C2CD4B, TP53TG3B, PLEK, NXF3,
LDHD, PGPEP1L, MAP1LC3A, LRP4, PKD2, SLC4A4, TNFRSF9, CILP2, RIMS4, XIRP1, NEFM, HRH2, MARVELD3, ABI3BP, CFHR3, KIT, SIGLEC6, SOX15, SPARCL1, AEBP1, PITX3, ASB15, ARC, TGM1, CD300A,
MYO3A, CHRNB4, PALLD, ITGAX, KIAA1755, ACOXL, PLCL2, NKX3-1, PARD6G, CGB2, PAQR9, ITPR2, PTGDS, PROX1, DOCK10, PDZK1, OR1F2P, CCDC146, FZD9, GIMAP6, FREY1, GRIP1, WWTR1, CRB3, CXXC1P1,
TRIM34, FCGRT, MAGEA10, KLHL25, ERCC1, PRDM11, ITIH3, SCG5, MEGF8, MT1X, MLPH, MANEAL, PKD1L2, CCL26, CD4, SLC4A1, BIN2, ZSWIM5, TRMT2A, LCN15, ZNF496, TMEM176B, MAN1C1, ZNF70, HTR7,
COLQ, RPLP0P2, TAC1, ABCB1, DNAH7, ITGAM, PFN2, NXF2, FGL1, XAGE2, NOS1AP, DMRTC2, LOC440028, ABR, SSPOP, RAD1, FPR3, TNFSF13B, ABLIM3, SOD3, S100A4, CACNA1G, ARHGAP44, GAS7, CDKL5,
SOX30, HHAT, CHI3L2, NID2, NLRC4, HAS3, MDGA1, PAPPA2, TGFBI, XPNPEP2, SOX4, OR7C1, EDA2R, EPHB2, FRS3, RNF144B, DNAJA4, SKAP1, GATA6, HMCN1, ANK2, SLC26A7, C20orf144, IFIT5, FAM167A
